# HC-030031

Organism: Homo sapiens
Source: Enrichr library LINCS L1000 Chem Pert Consensus Sigs
Set type: genes differentially expressed after treatment with a drug or compound
Resource: https://maayanlab.cloud/sigcom-lincs/#/Download

Up-regulated or higher (242):
ABCC4, ACAP1, ADM, AK4, ALCAM, ALDH8A1, ANK3, AOC1, AP1S2, APOBEC3B, AQP3, ARAP2, ASNS, ATP6V1D, ATP8A1, BAD, BAG3, BANK1, BASP1, BIN1, BIRC3, BMI1, C1QA, CADM1, CAST,
CCL20, CCL5, CD2, CD200, CD48, CD84, CD8A, CD9, CDC37L1, CDC42EP3, CDCA4, CDH2, CEACAM6, CEP55, CEP57, CHORDC1, CKB, CLDN10, CNN3, COPE, COPS7A, CPA3, CPE, CRYM, CSF2RB,
CSRP2, CST3, CST7, CTSW, CXCL10, CXCL11, CXCL9, CXCR4, CYBB, CYP1A1, DCXR, DDAH1, DDIT4, DEFA5, DEFA6, DEFB1, DIPK1A, DLK1, EAPP, EFNB2, EIF5A, ENO2, ERG28, EXOSC4, FABP7,
FCER1G, FERMT2, FGF13, FGFR3, FLNA, FOLR1, FYB1, GALC, GALNT1, GALNT12, GATA2, GBE1, GCA, GGH, GLDC, GLS, GNLY, GOLT1B, GPR171, GSTA1, GZMA, GZMB, GZMH, GZMK, HACD1,
HBB, HCK, HDAC9, HLA-DPA1, HLA-DPB1, HLA-DQB1, HLA-DRA, HLTF, HPGD, HSPA8, ID3, IDO1, IFNG, IGFBP5, IL2RB, IL2RG, IL33R, IL7R, IRF1, ITK, JCHAIN, KCNJ16, KIF20A, KLRB1, KLRK1,
LCK, LCP1, LEF1, LGALS3, LGR5, LMO4, LSM2, LSM5, LTBP3, LYZ, MAL, MAMLD1, MAPK13, MCTS1, MFAP3L, MGAM, MICB, MMP12, MMP7, MRPL40, MSMO1, MSRB1, MT1F, MXRA7, MYBL1,
NCAM1, NELL2, NKG7, NPC2, NPTX1, NPTX2, NRCAM, NRGN, NRN1, PCNT, PCTP, PDE8B, PDGFC, PEG10, PF4, PFKL, PFN2, PGAM1, PGK1, PKIA, PKM, PLBD1, PLOD2, POLG2, POLR2I,
PPP1R3C, PRF1, PRKD3, PRUNE2, QKI, QPCT, R3HDM4, RAB6A, RANBP1, RASGRP1, RCN1, REG3A, RHOB, RHOBTB3, RNF11, RNF167, RORA, RPL36, RRAGD, S100P, SATB2, SC5D, SCRG1, SFN, SFXN3,
SKAP2, SLC15A2, SLC25A14, SLC37A4, SLC7A5, SLCO4C1, SMAGP, SNX10, SPATS2L, SPCS1, SPOCK1, SST, SSX2IP, ST6GALNAC2, STAT4, STK26, STK32B, SUB1, TARP, TBL1XR1, TCL1A, TENT5C, TFPI2, TMEM45A, TMPRSS11E,
TNFAIP8, TNFRSF11B, TPBG, TPI1, TPSAB1, TPSB2, TSPAN12, TSPAN7, TWF1, TXNDC9, TYROBP, UBE2M, VAV3, WIF1, WNT5B, XCL1, XK

Down-regulated or lower (248):
ABCA8, ABCC10, ABCG1, ABHD6, ADGRF5, ADH1B, ADIRF, ADO, AEBP1, AGTR1, AHNAK, AHNAK2, AKR1C1, AKR1C2, AKR1C3, AKR7A2, ALDH3A2, ANG, ANGPT2, ANOS1, APOD, ARHGDIB, ARNT2, ASPN, ATP1A1,
BCAR3, BCHE, BRD4, C3, CA12, CALCRL, CALD1, CARTPT, CAVIN1, CD40, CD44, CD55, CDH11, CEBPB, CELSR1, CFB, CFH, CHP1, CLEC3B, CLU, CNPY3, COL16A1, COL3A1, COL4A5, COL4A6,
CPS1, CST1, CTSK, CTTN, CXCL2, CYBRD1, CYCS, CYP4B1, DCLK1, DCN, DEGS1, DENND5A, DKK2, DPP4, DYRK3, EDNRA, EFEMP1, EGR2, ELOVL5, EMP1, F2RL1, FABP4, FADS2, FASN, FAT4,
FBLN2, FBN1, FBXO28, FCER2, FCGBP, FLNB, FMOD, FN1, FNBP1, FRY, FTH1, GAB2, GABRE, GALNT7, GASK1B, GPER1, GPRC5A, GRIA2, GSDME, GUSB, HAT1, HOMER2, HSPA5, HSPG2, IER5,
IGF2BP3, IGFBP6, IGHMBP2, IL1R1, IL1R2, IL6, IPO9, IRS2, ISLR, KANK2, KCNE4, KLK10, KLK5, L1CAM, LAMA3, LAMA4, LAMB3, LASP1, LIMS1, LMO2, LMO3, LRP5, LRRC15, LTBP2, LTF,
LXN, MAB21L2, MAGED1, MANSC1, MAP7, MAP7D1, MBOAT7, METRN, MFAP4, MFAP5, MGLL, MLPH, MMP11, MMP2, MRPS30, MSLN, MTCL1, MTUS1, MX1, MXRA5, MYH10, MYRF, NAA15, NBPF10, NEFH,
NFASC, NID1, NID2, NNMT, NOTCH1, NR4A2, NTRK2, NVL, OGN, OLFML2A, OPHN1, OSBPL3, OXA1L, PALLD, PALMD, PAPSS1, PARVA, PBX3, PCNA, PDGFRL, PDK4, PDPN, PELI1, PER1, PIP,
PLA2G4C, PLAT, PLXND1, PMP22, PON3, PPFIA1, PPL, PTP4A2, PXDN, RAB40B, RARRES2, RBM6, REC8, RERE, RFTN1, RGCC, RGS10, RIN2, RRBP1, RREB1, RUFY3, SCD5, SCGB1D2, SCGB2A2, SEC14L1,
SELENBP1, SELENOP, SEMA6A, SETBP1, SFRP1, SFRP4, SIDT2, SLC20A1, SLC30A1, SLC43A3, SLC6A15, SLC7A11, SLPI, SNRK, SOX11, SPON1, ST6GAL1, STIMATE, STON1, SWAP70, SYBU, TAF9, TBC1D9, TFRC, TGFBR2,
THBD, THBS2, TIMM17A, TIMM9, TIMP1, TIMP3, TKT, TLR4, TM4SF4, TMC5, TMT1A, TNFRSF10B, TPD52, TPPP3, TRAPPC3, TRIM22, TRIO, TSPAN8, TUBA1A, USP10, ZC3HAV1, ZEB1, ZFP36L2
